# CPC016 A549 24H-nefazodone hydrochloride-10.0

Organism: Homo sapiens
Source: Enrichr library LINCS L1000 Chem Pert
Set type: genes differentially expressed after treatment with a drug or compound
Resource: https://clue.io/

Up-regulated or higher (21):
ACSF2, ADAT1, ADCY2, AMT, AMZ2, AP3D1, ARPP19, BID, CD164, CORO1A, CREB1, CYP51A1, EIF3M, ERLIN1, EVA1B, FOXJ3, HMCES, LOC220594, PTPRO, SLC14A2, ZNF586

Down-regulated or lower (44):
CASP2, GRIN1, CCDC40, ABCA6, ZNF318, DLEC1, GINS3, FUBP1, ASPN, ATP9A, TCP10L, AOX1, ABCA5, EPHA3, INO80B, ARID4B, POU4F2, MELK, ID4, UBE2L6, TES, GNPDA1, API5, KDM4A, NRXN2,
PRPF4, LHCGR, KCNQ2, AGL, APEH, ALOX5AP, ZNF821, ZWINT, PFKL, NPHS1, BEX4, STUB1, ATXN2L, TBC1D1, OSBPL7, MVB12B, KRIT1, APIP, ADAMTS7
